Drospirenone_NCI-H460
Homo sapiens, Harmonizome dataset Tahoe Therapeutics Tahoe 100M Perturbation Atlas

Drospirenone perturbation in NCI-H460 cell line (Tahoe Therapeutics)

Set type: drug perturbation
Association: gene-drug perturbation associations by differential expression of gene following drug perturbation
Measurement: gene expression by RNA-seq

Increased expression (100):
- CDH11 (cadherin 11)
- DST (dystonin)
- GDA (guanine deaminase)
- TRIO (trio Rho guanine nucleotide exchange factor)
- GRAMD1B (GRAM domain containing 1B)
- PM20D1 (peptidase M20 domain containing 1)
- ASPH (aspartate beta-hydroxylase)
- KYNU (kynureninase)
- EPB41L3 (erythrocyte membrane protein band 4.1 like 3)
- IGFBP3 (insulin like growth factor binding protein 3)
- TXNRD1 (thioredoxin reductase 1)
- MYOF (myoferlin)
- EEF2 (eukaryotic translation elongation factor 2)
- SPOCK1 (SPARC (osteonectin), cwcv and kazal like domains proteoglycan 1)
- COL8A1 (collagen type VIII alpha 1 chain)
- SAMD4A (sterile alpha motif domain containing 4A)
- GPRC5A (G protein-coupled receptor class C group 5 member A)
- TBXT (T-box transcription factor T)
- NRCAM (neuronal cell adhesion molecule)
- CENPF (centromere protein F)
- LIMCH1 (LIM and calponin homology domains 1)
- NEK7 (NIMA related kinase 7)
- CTIF (cap binding complex dependent translation initiation factor)
- NPAS2 (neuronal PAS domain protein 2)
- CRIM1 (cysteine rich transmembrane BMP regulator 1)
- DCBLD2 (discoidin, CUB and LCCL domain containing 2)
- RPL3 (ribosomal protein L3)
- CD109 (CD109 molecule)
- NONO (non-POU domain containing octamer binding)
- CTSC (cathepsin C)
- TGFBR1 (transforming growth factor beta receptor 1)
- SLC39A8 (solute carrier family 39 member 8)
- MSN (moesin)
- SLC7A11 (solute carrier family 7 member 11)
- HNRNPA2B1 (heterogeneous nuclear ribonucleoprotein A2/B1)
- TBC1D8 (TBC1 domain family member 8)
- SRGAP1 (SLIT-ROBO Rho GTPase activating protein 1)
- PCBP2 (poly(rC) binding protein 2)
- SPTBN1 (spectrin beta, non-erythrocytic 1)
- DYNC1H1 (dynein cytoplasmic 1 heavy chain 1)
- PABPC1 (poly(A) binding protein cytoplasmic 1)
- HNRNPA1 (heterogeneous nuclear ribonucleoprotein A1)
- EFNA5 (ephrin A5)
- MFF (mitochondrial fission factor)
- ZEB2 (zinc finger E-box binding homeobox 2)
- PDLIM5 (PDZ and LIM domain 5)
- DOCK4 (dedicator of cytokinesis 4)
- PRRC2C (proline rich coiled-coil 2C)
- MCL1 (MCL1 apoptosis regulator, BCL2 family member)
- LAMA1 (laminin subunit alpha 1)
- BCAR3 (BCAR3 adaptor protein, NSP family member)
- PTEN (phosphatase and tensin homolog)
- FLNB (filamin B)
- MKI67 (marker of proliferation Ki-67)
- TNIP1 (TNFAIP3 interacting protein 1)
- ASPM (assembly factor for spindle microtubules)
- HSP90AB1 (heat shock protein 90 alpha family class B member 1)
- ELL2 (elongation factor for RNA polymerase II 2)
- TOP2A (DNA topoisomerase II alpha)
- TMSB10 (thymosin beta 10)
- MYH9 (myosin heavy chain 9)
- SFPQ (splicing factor proline and glutamine rich)
- LOC112694756 (uncharaterized LOC112694756)
- YBX3 (Y-box binding protein 3)
- RAB3B (RAB3B, member RAS oncogene family)
- RLIM (ring finger protein, LIM domain interacting)
- ARHGAP29 (Rho GTPase activating protein 29)
- CSGALNACT1 (chondroitin sulfate N-acetylgalactosaminyltransferase 1)
- TMX4 (thioredoxin related transmembrane protein 4)
- ENAH (ENAH actin regulator)
- POTEF (POTE ankyrin domain family member F)
- HUWE1 (HECT, UBA and WWE domain containing E3 ubiquitin protein ligase 1)
- SMOC1 (SPARC related modular calcium binding 1)
- COL5A2 (collagen type V alpha 2 chain)
- WWTR1 (WW domain containing transcription regulator 1)
- NCOR2 (nuclear receptor corepressor 2)
- HSPA8 (heat shock protein family A (Hsp70) member 8)
- VCL (vinculin)
- ITPRID2 (ITPR interacting domain containing 2)
- USP9X (ubiquitin specific peptidase 9 X-linked)
- COL4A6 (collagen type IV alpha 6 chain)
- RPL23 (ribosomal protein L23)
- RTN4 (reticulon 4)
- HSPD1 (heat shock protein family D (Hsp60) member 1)
- CUL4A (cullin 4A)
- SRRM2 (serine/arginine repetitive matrix 2)
- CEP72 (centrosomal protein 72)
- NR4A1 (nuclear receptor subfamily 4 group A member 1)
- CSRP1 (cysteine and glycine rich protein 1)
- EPHA4 (EPH receptor A4)
- PBX1 (PBX homeobox 1)
- IGF2BP3 (insulin like growth factor 2 mRNA binding protein 3)
- PSD3 (pleckstrin and Sec7 domain containing 3)
- DOCK5 (dedicator of cytokinesis 5)
- MORF4L2 (mortality factor 4 like 2)
- ZC3HAV1 (zinc finger CCCH-type containing, antiviral 1)
- MAFK (MAF bZIP transcription factor K)
- SLF1 (SMC5/6 complex localization factor 1)
- APLP2 (amyloid beta precursor like protein 2)
- PDE10A (phosphodiesterase 10A)

Decreased expression (100):
FN1 CD55 HSP90B1 PDE4D PDE3A DPP10 CDH13 VIM TPT1 HSPA5 NALF1 LSAMP PLCB1 WARS1 DHRSX CYP1B1 ITGA2 PTPRM NCKAP5 ADAMTS6 FNDC3A SOX4 WSB1 PCDH9 AGAP1
RANBP17 RPLP1 TTC28 TENM3 SEMA3D RABGEF1 SLC16A6 IMMP2L AUTS2 CANX SOX6 GAPDH TENM2 STC1 IER3 LRRFIP1 RAD51B PITPNC1 PTPN12 DENND1A PRKN BZW1 RPS8 MAP7 ZBTB20
ERC2 BTG1 CUX1 RAI14 UNC5D PNRC1 RPL31 CHL1 PRELID2 SVIL SQSTM1 HMGA2 TM4SF1 RPS27A NBEAL1 RPL26 RPL38 FNIP1 PCDH15 CD44 TAS2R14 RPS29 MTHFD1L CCDC68 PDIA3
IFIH1 XYLT1 MXI1 ATRX CACNA2D3 RPS24 RORA KDM7A AEBP2 RHOB SOD2 HSP90AA1 CLMP DDX60 DTNA SSBP2 KDM5B NAP1L1 CADM2 PAPPA CLIP1 GNGT1 NEDD4L RPS6 CAMTA1
